BRD-K49075727_nintedanib_HA1E_24_h_1.11_um
Homo sapiens, Harmonizome dataset LINCS L1000 CMAP Signatures of Differentially Expressed Genes for Small Molecules

Set type: small molecule perturbation
Association: gene-small molecule associations by differential expression of gene following small molecule perturbation
Measurement: gene expression by L1000 assay

Increased expression (66):
CDKN2A PKIG COBL CFB TAP1 TNC HLA-B CYB5A ASS1 PSMB8 IFIH1 HERC6 IFIT1 STAT1 PON2 TNFSF10 IRF9 KCNS3 RELB SLPI BEX3 PBX3 IFIT3 SC5D IFI6
IFI44L OAS1 PRUNE2 VAMP8 RPL37A PENK SERPINI1 IFITM2 UBE2L6 GPER1 TIMP1 IFI44 SGCE FGFR2 MX1 BST2 OAS3 MATN2 OASL BAMBI PEG10 RSAD2 HPSE LITAF CGA
LAPTM4B GRAMD2B 1060P11.3 SLC25A14 SPINK1 GATM OPTN ISG15 CAST PIK3C2B DPP4 MX2 IFITM1 DDX60 MAOB TGFBR3

Decreased expression (41):
ADH5, ANXA5, AOX1, CCDC86, CCND1, CHST11, COL1A2, CTTN, CYTH1, DDX3X, EIF4A1, ELL2, EPHB2, FOLR1, HES1, IER3, IGHM, IRS1, JAG1, KHDRBS3, MAFB, MAGEA12, MAGEA3, MAGEA6, MAP7,
MMP2, NHERF1, PAN2, PIK3R1, PPFIA1, RHOH, SLCO1B3, SRSF6, ST3GAL5, STC1, TBC1D9, TBX3, TCF4, TENT5C, TFRC, TGFBI
